Gene set: CPC006 RMUGS 6H-imodium-10.0
Species: Homo sapiens
Database: Enrichr library LINCS L1000 Chem Pert
Set type: genes differentially expressed after treatment with a drug or compound
Resource: https://clue.io/

Up-regulated or higher (62):
ABL1, ADCY2, ADGRE5, ADH5, AMDHD2, ANKRD12, AOAH, AP1M2, APEH, ARHGAP25, ARHGAP28, ARID5B, ASAH1, ASRGL1, ASS1, BCAR3, BCR, BEX4, C2CD5, CA12, CAPRIN1, CCL25, CD81, CDHR1, CGREF1,
CHD7, CHRNG, CIZ1, CLCN7, CLTA, CNOT6, CREBZF, CRHR1, CRIPT, CROCC, DCAF10, DENR, DNPH1, EAF2, EEF1A1, EP400, EPOR, ERLIN1, FGA, IGFBP1, ITGB3, JUN, KNOP1, MTCL1, NOTCH1,
NR2F6, NTRK2, PMPCA, PNLIPRP2, PRY, RARB, RRP8, SLC27A3, ST3GAL6, TIPARP, TRIM13, UBQLN2

Down-regulated or lower (46):
PPP2R5B, CPNE6, CYLD, ZNF821, PRPF18, NPRL3, CPOX, YIPF1, KCNMA1, HSPG2, ARMH3, PHKA1, DNMT1, BBS4, NPL, HUS1, YRDC, ZNF83, ATF5, PNMA2, TBX10, DUSP6, DYNC1LI2, CD8B, SFRP1,
IL6ST, PMEPA1, CLEC16A, ASGR2, CYP2E1, MPZL1, KCNA3, EPOR, USP15, PBX1, COPZ1, IGHM, CSGALNACT2, RASA1, HMBS, PREPL, ANGEL2, NFIB, AGER, BMP7, IGHMBP2
